Allyl Alcohol-16 mg/kg in Saline-Rat-Bone marrow-3d
Rattus norvegicus, Enrichr library DrugMatrix

Set type: genes differentially expressed in rat or human cells and tissues after a compound
Resource: https://ntp.niehs.nih.gov/drugmatrix/

Up-regulated or higher (391):
Abcb10, Abhd8, Acly, Acta2, Acyp1, Adra1b, Akr1a1, Akt2, Alox15, Amfr, Ankib1, Ankrd10, Ankrd13c, Anp32a, Anp32e, Anxa1, Arf5, Arhgdib, Arrb2, Asic3, Atic, Atp2b1, Atp5f1a, Atp5mf, Aurkb,
Baat, Bckdk, Blk, Bpgm, Brd3, Btf3, Btg2, Bzw2, C1qa, C1qbp, C1qc, Ca2, Capn15, Cblb, Cbll1, Ccng1, Ccni, Cd1d1, Cd37, Cdc25b, Cdc42, Cdc42ep3, Cdca4, Cdk11bl1, Cdk19,
Cdkn2c, Cenpt, Cep85, Cfl1, Chchd3, Chd4, Churc1, Ckap5, Cks2, Clcn1, Cndp1, Cnn2, Coq3, Coro7, Cox18, Cox5a, Creg1, Cs, Csad, Csrp1, Ctbp1, Ctla2a, Ctsh, Cux1-ps1, Cxcl12,
Cxxc5, Cyb561a3, Dapk1, Ddx24, Ddx42, Ddx54, Ddx6, Dek, Diaph1, Dio1, Dnajc9, Dot1l, Dpf1, Dusp2, Dusp7, Dut, Dync1i2, Dync1li2, Eef1b2, Eef1g, Eif3h, Eif5b-ps1, Eri1, Etnk1, Exosc5,
F5, Faap24, Fam111a, Fam117a, Farsb, Fbxo11, Fcna, Fem1b, Fen1, Fermt3, Fgl2, Foxn3, Fth1, Furin, Fzd5, Gabarap, Galnt2, Gch1, Ghdc, Glul, Gmfg, Gp5, Grn, Gsta2, Gstp1,
Gtf2h5, Gypc, H1f0, H2ax, H2az2, Haus4, Hk1, Hmbs, Hmgb1, Hmgb2, Hmox1, Hnrnpk, Hnrnpm, Hp1bp3, Hspa5, Hspe1, Ibsp, Ifngr1, Igfbp5, Ilk, Jagn1, Jchain, Jmjd1c, Katnbl1, Kcna2,
Kdelr1, Kif15, Klhl22, Pnp, Kmt5a, Lage3, Lamp1, Larp1, Lgals1, Lgals3, Lgals3bp, Lig4, Lmnb1, Lmo4, LOC120101643, LOC685548, Lrba, Lsm12, Lsm5, Lyl1, Lypla2, Macroh2a1, Maf, Mapkapk5, Mcm5,
Mcm6, Mdc1, Memo1, Mfn2, Mgat3, Micos10, Mier1, Minpp1, Mki67, Mknk1, Mkrn1, Mpst, Mrfap1, Mrpl53, Mrps11, Mrps5, Msl2, Mta2, Mvk, Myh9, Myo9b, Nap1l1, Ncapd2, Ndufa3, Ndufb5,
Ndufb8, Net1, Nfe2, Nfe2l2, Nipsnap3a, Nme2, Nomo1, Nop53, Notch2, Npc2, Npm1, Nptxr, Npy, Numa1, Nup107, Nup210, Orai1, Oser1, P4hb, Pabir1, Pacc1, Pcbp1, Pck2, Pdcd6ip, Pdia3,
Pdlim1, Per1, Pgap6, Pgk1, Phb2, Pi4kb, Pip5k1b, Pkd2, Pklr, Plac8, Pld2, Polr2f, Pom121, Pon2, Ppp1r21, Ppp1r9b, Ppp4r3a, Prg2, Prkar2a, Prps1, Psma4, Psma6, Psmd2, Psme2, Ptgds,
Ptpa, Ptpn11, Ptpn7, Ptprj, Pts, Qki, Racgap1, Rack1, Rai14, Raly, Ran, Rbbp7, Rbis, Rbm25l1, Rbm3, Reln, Rere, Rfc1, Rfx1, RGD1561181, Rmi1, Rnasek, Rnf166, Rnf187, Rpl10a,
Rpl23, Rpl29, Rpl35a, Rpl39, Rpl6, Rps10, Rps11, Rps17, Rps19, Rps20, Rps3a, Rps5, Rps6, Rps7-ps20, Rps8, Rpsa, Rrm1, Rrp7a, Rsad2, Runx1, Sdcbp, Sec31a, Secisbp2l, Selenbp1, Selenof,
Selenoh, Septin5, Serpini2, Sf3b3, Sgf29, Sh3bgrl3, Shmt2, Slc25a52, Slc30a9, Slc38a2, Slc48a1, Slc4a1, Slc6a18, Smad5, Smarcc1, Smc1a, Smim8, Smox, Snrpb, Snrpel1, Snx2, Snx3, Sod1, Son, Spon2,
Spop, Srgn, Srrm1, Ssx2ip, St3gal5, Stard7, Stk10, Stmn1, Suds3, Supt16h, Swi5, Tagln2, Taldo1, Tardbp, Tent4b, Tgfbr1, Thada, Tln1, Tm9sf1, Tmed2, Tmed9, Tnf, Tnrc6a, Tpm4, Tpt1,
Tram1, Trappc13, Trappc2l, Trim28, Triobp, Tsc22d4, Tuba1b, Tubb5, Txn1, Txnip, Tyrobp, Uba2, Ubtf, Ucp2, Uqcrh, Usp1, Usp7, Utp3, Vdac2, Vdac3, Vim, Vps45, Vps51, Vps72, Wbp2,
Wdr13, Wdr26, Wdr83os, Wipf1, Xpo1, Ybx3, Ypel4, Ywhah, Zc3hc1, Zfand6, Zfc3h1, Zfp36l2, Zfp422, Zmat2, Zmynd8, Zranb2

Down-regulated or lower (209):
Ptpn6, Serp1, Odc1, Mybl2, Pcolce, Prdx1, Glod5, Mesd, Eif3g, Lcp1, Osbpl9, Use1, Tspan8, Rpl10, Sert1, Ypel3, Rnps1, Itm2c, RGD1563521, Kcnn4, Pecr, Eif4e2, Msrb1, Cdipt, Prph,
Git2, Hmga2, Puf60, Cib1, Rpl32, Atp5f1d, Pan3, Calm3, Ciapin1, Dennd4b, Trappc10, Col6a3, Rnf10, Rexo2, Hspa8, Mrpl17, Clns1a, Mrpl28, LOC100912041, Ip6k1, S100a9, Hmgn1, Cd74, Srsf11, Flna,
Lsp1, Col9a2, Zdhhc16, Ap2m1, Lcn2, Nsmaf, Cd36, Mvd, Pnpla2, Mgst1, Abcb6, Fcnb, Fbxo7, Psmb10, Anapc11, Xpo7, Als2cl, Prelid1, Pnrc2, Il16, Atp6v0b, Cr1l, Ddx39a, Eif4g2, Tubb4b,
Tmem50a, Nxt1, Marchf6, Capg, Kel, Isca1, Pttg1ip, Eif2s1, Col1a1, Map2k1, Hck, Sec11a, Nap1l4, Cnppd1, Gusb, Copb2, Rab27a, Ppp1r18, Nlgn2, Slc35e3, Kansl2, Usp3, Gpc1, Eif5, Dhrs11,
Septin9, Wdr45, Ppp1cc, Ezr, Cog2, Hipk1, Gpnmb, Sf3b2, Dpp7, Spcs3, Anapc15, Tcp1, Arid2, Bzw1, Ttc1, Lyar, Eif4a1, Psmd13, Popdc2, Vsir, Khk, Gtpbp2, Etf1, Ifit1, Cyb5a,
Alox5ap, Sdhb, Adora3, Ppp3ca, Ostf1, Sft2d1, Slc7a7, Kdelr2, Rbm39, Mcm4, Lyz2, Atg101, Arl4a, Psmb3, Map4k3, RT1-Da, Pik3cd, Tes, Nek7, Srd5a3, Col10a1, Rasa3, Urah, Sae1, Bcas2,
Rassf5, Apoo, Erp29, Bach1, Acp5, Lamtor2, Mat2b, Rps15, Scoc, Ubqln1, Rraga, Nkg7, Slpi, Macir, Bloc1s2, Rpl12, Pglyrp1, Sparc, Lamtor1, Hrg, Ccdc47, S100a4, Syk, Ptpn18, Gpsm3,
Cox14, Lrg1, Sar1b, Mmp9, Itgb2, Septin1, Bnip3l, Gadd45a, Alas2, Ldha, Dnajc3, Ncln, Prdx2, Tmem14c, Zfx, LOC366772, Cotl1, Gata1, Ccl6, Nudt4, Kmt5c, Gda, Ube2b, Rpp30, Ap1s2,
Aif1, Atp6ap2, Hopx, Stk38, Cdr2, Mrpl16, Clec4a3, Snw1, Cd63
